# EMF-sumo1-3

Organism: Homo sapiens
Source: Enrichr library LINCS L1000 Chem Pert Consensus Sigs
Set type: genes differentially expressed after treatment with a drug or compound
Resource: https://maayanlab.cloud/sigcom-lincs/#/Download

Up-regulated or higher (239):
GCLC, GPC1, ARL4A, DDIT4, SOX9, TFF3, MICAL2, PSAT1, MX1, SLC3A2, LUM, PIR, AKR1C2, COL5A2, GSTT1, SLC7A11, EPHX1, CDSN, HPGD, PPIF, BID, HOPX, SDF2L1, SHMT2, AREG,
PKP1, NQO2, TRIM16, SERPINF1, KRT1, SFTPC, HYOU1, SERPINB4, GDF15, CTH, THBS2, FOXG1, SMYD2, SERPINB2, MANF, RAD23B, KLK11, MMP7, MMP12, EPS8, PSMA1, RRP12, HSPB8, CHAC1, SSR1,
RPS4Y1, EIF1AY, TALDO1, SFTPD, ADM, RBBP6, TGFBI, DNAJB6, SFN, SLC7A5, VLDLR, PHGDH, ASNS, DSG3, HOMER1, KRT6A, COL15A1, HSPA6, CYP1A1, GPX2, TXNRD1, EIF2S2, PGD, TMEM267, FGA,
SMOX, DSP, ABHD4, EIF1, TXN, CREB3L2, MAPK6, HERPUD1, TPSAB1, MAFG, TRIB3, CBR1, MZB1, NAMPT, HMOX1, MPZL2, ADAM12, USP18, DDIT3, CD163, NID1, STC2, SFTPA2, NFE2, PFN2,
SLC1A5, NFKBIB, CTSL, RIT1, ATF4, MTHFD2, ALDH3A1, KRT10, PDGFRA, SPATS2L, G6PD, FCER2, ATP11B, ABCC2, AMMECR1, ABCB6, ECPAS, MCUR1, MUC5B, FKBP11, KRT2, PTX3, SCGB1D2, CDC45, IFI44L,
TENT5A, CASK, FTL, NFATC3, PPIC, GCLM, HMG20B, AGR2, PARVB, GMFG, GGH, PRDX4, ABCC4, TIMM8B, TNFAIP6, CHMP4A, TDO2, HBD, FMOD, KDM5D, SERPINA1, CHST11, PDHX, ADH5, MAGT1,
CYP1B1, IFI27, BPHL, SLC2A1, SPINK1, KRT6B, CYB5A, CBS, CXCL8, ODC1, GSTA4, ABCA8, TUBB2A, LY6D, MMP3, BLVRB, KLF4, GNAS, VPS72, SPINK5, POPDC3, GSR, FXYD3, UGDH, TSKU,
NQO1, CA12, TMEM165, FGG, S100A7, WNT5A, IGFBP5, SLN, CD55, ABCC5, COL3A1, TTN, TESC, SPEN, IFRD1, HACD1, PHLDA1, MKNK1, LRP8, XBP1, TES, AKR1B10, SERPINE2, PSMB5, TPSB2,
GEM, PADI3, TYRP1, SLC33A1, HK2, LYPD3, NRIP1, ST18, FOSL1, TAC1, PLPP3, KRT17, P4HB, DLK1, S100P, KRT16, DDX3Y, TYMP, SSR4, UPP1, GLRX2, PPARG, SFTPB, CD36, GABPB1,
TMED9, JMJD6, SCGB2A2, AKR1C1, KLK13, USP9Y, CALML3, XPOT, UCHL1, EIF4EBP1, DDX10, AKR1C3, MYDGF, TKT

Down-regulated or lower (246):
ACSF2, ADAMDEC1, ADCY9, ADD3, ADGRG6, AEBP1, AKAP12, AKR7A2, ANXA3, AOX1, ARHGAP29, ARNT2, BIK, BTG2, BUB3, C7, CAPG, CASP2, CCN2, CD74, CD81, CD9, CDC20, CDCA4, CDH1,
CDKN2C, CES2, CHN2, CHRDL1, CILP, CITED2, CLIP2, CLU, CMTM6, COQ8A, CPVL, CREBL2, CRIP1, CTNNB1, CXCL9, CYBB, CYFIP2, DBN1, DEGS1, DEPTOR, DHRS2, DPYSL2, EFEMP1, EFEMP2, EFHC1,
ELK3, EPCAM, EPHX2, EPN2, EPYC, ERAP1, ERBB2, EZR, F2RL1, FABP7, FAM107A, FAM171A1, FAR2, FBLN5, FBN2, FCGBP, FGD6, FXYD6, GALC, GAS1, GAS6, GATM, GNPTAB, GOLGA8A, GOLM1,
GPD1L, GPRC5B, GPSM2, GRAMD1C, GRN, HACD3, HECA, HMGN3, HSD17B11, HSPA2, IFITM1, IFITM2, IFITM3, IGF1R, ILK, INSIG1, IQCK, ISL1, ISYNA1, ITM2C, KIF5C, KLHL21, LASP1, LCN2, LDHB,
LDLRAD4, LEPROTL1, LITAF, LTA4H, LTBP2, LXN, LY75, LYZ, MAN1C1, MAP3K7CL, MEIS1, MFAP5, MGAT2, MGAT4A, MGLL, MOK, MRFAP1L1, MSMB, MT1E, MT1F, MT1G, MT1H, MT1HL1, MT1X, MT2A,
MTMR11, MXRA5, MYCN, NBEA, NBL1, NCAM1, NDRG1, NGRN, NLRP2, NME7, NMU, NOTCH2, NR3C2, NT5E, NUAK1, NUSAP1, OAT, OLR1, OSBPL10, PAN2, PCGF2, PDCD4, PDGFC, PDP1, PEG10,
PEX11A, PFKFB3, PGAP3, PIK3CB, PIP, PLAAT4, PLAC8, PLAT, PLCB3, PLCG2, PLEKHF2, PNMA8A, PODXL, PRKAR2B, PROM1, PTTG1, PUDP, PXDN, QPRT, RARRES1, RASGRP1, RASSF2, RBP1, RESF1, RFX5,
RGS10, RGS13, RPL39L, RPS6KA5, RRS1, RTN3, SALL2, SC5D, SCARA3, SCG5, SDCBP, SF3B5, SFRP1, SGCE, SGK1, SH3BGRL, SLC1A1, SLC29A1, SLC3A1, SLC4A4, SMC1A, SOCS1, SOD2, SORBS3, SORL1,
SP3, SPINT2, SRPX, ST6GAL1, STAU1, STK39, STX7, SYNE1, TCEAL2, TGFBR2, TM4SF5, TMC5, TMEM243, TMT1A, TNFRSF25, TNNT1, TOB1, TOX, TPD52, TPM2, TRAF5, TRANK1, TRIB2, TRIM14, TSPYL1,
TSPYL4, TSPYL5, TUBA1A, TXNIP, UCP2, UGT2B28, UNC119B, VAMP8, VNN1, VOPP1, WBP1L, WEE1, WFDC2, WLS, WT1, XPNPEP1, ZBTB18, ZCCHC14, ZDHHC11, ZNF14, ZNF329
